Nuclear Shrna-Mediated Tarbp2 Knockdown GSE130870 1
Homo sapiens, Enrichr library RNAseq Automatic GEO Signatures Human

Study: GSE130870
Set type: genes differentially expressed between conditions of a GEO RNA-seq study

Up-regulated or higher (250):
GPX4, MAP4K4, STAG1, AP000769.1, H1-4, EIF3A, YWHAG, LAMB3, INO80B-WBP1, KPNA3, ELOVL5, ZNF185, CTD-2331H12.8, AL109923.1, LMNB1, CCDC47, CALR, H2BC17, G0S2, PTGES3, MGAT4B, TIMP1, ATP1B3, GOLIM4, DICER1,
ANP32E, SMIM15, AKAP12, PSMD1, RB1, LARP1, USP1, FMC1-LUC7L2, FTH1, NUCLEOLIN, TXNRD1, TMED9, HNRNPAB, APEX1, RRM2, S100A10, PDZD8, KIF20B, GMNN, ARPC3, RP11-343C2.11, CDCA4, BAG3, RPS16, HNRNPF,
KIF4A, HTATSF1P2, C5orf15, SMC3, TIMP3, SH3KBP1, RANBP2, CKAP2, EPRS1, SMC4, H2AC17, GFPT2, PLXNA1, PODXL, RAB10, RPL36AL, NQO1, HNRNPD, AL022067.1, CLSTN1, HIPK2, MLEC, TIMP2, CTD-2207O23.3, PGD,
PRNP, REEP5, UBR7, NOL7, PCBP1, RPL21P75, SMS, EIF1AX, PRKDC, AC090094.1, H3C3, FXYD5, CCND1, AC005943.2, CEBPZ, ANKRD11, SRP72, RAC1, ILK, H2AC21, NSFP1, DDX1, TEAD1, ACTR2, UHMK1,
SPARC, MYH9, VPS26A, SLC20A1, COMMD3-BMI1, NRAS, CENPF, MT2A, LAPTM5, EIF3CL, CALU, PFDN2, FAM120A, FOSL1, FAM168B, PARP4, KHSRP, PCNP, H2BC12, STC1, TFG, H2AC20, SCFD1, IGFBP4, TGFBR2,
HSPE1, RASA1, FKBP1A, CDC50A, SLK, RP11-611O2.3, ARF4, PEDS1-UBE2V1, NUDC, CDK6, TRIM28, CCT6A, SRXN1, FTL, FAM3C, BSG, AHNAK, LSM12P1, KRT81, GTF2A1, HLTF, XAGE1A, SRP14, SRGN, S100A11,
PDIA3, P4HB, RPL8, MMP14, LMAN1, PPP4R3A, RPS21, POLR2J, PALM2AKAP2, HYOU1, BIVM-ERCC5, MAP1B, PLP2, PMEPA1, RPS15, C19orf33, HSPA13, GNG10, AC090498.1, THRAP3, COL6A1, CASP3, HMGB2, SLC25A5, TGOLN2,
EGFR, ARF1, TYMS, JUN, TM9SF3, PFN1, PTX3, HSPE1-MOB4, NOLC1, ARHGDIA, TVP23C-CDRT4, PEG10, CCN2, HTATSF1, NOP58, SEMA7A, AP2M1, MRFAP1, MTPN, SERPINE1, TXNIP, RP11-140L24.4, MYBL1, ADK, TIMM13,
SDC1, SLC39A7, H2AC14, ACLY, RP11-1275J23.3, COL4A2, SDC4, CCNA2, COLGALT1, STRAP, ITGAV, UBE2C, RAPH1, SRRT, CTSD, SART1, HNRNPM, CENPE, ISY1-RAB43, CLSPN, NME1-NME2, RP11-572P18.1, RRBP1, COX7C, CDK4,
ITGA2, IL6ST, SYNCRIP, BEX3, SACS, ANP32B, PLAU, H1-0, TGFBI, SRRM2, BNIP3L, RP11-577H5.5, BAZ1B, E2F7, SLC7A1, NCEH1, FABP5P7, MKI67, SIGMAR1, FLNC, HSPA5, PDIA4, ITGA6, CALM3, OSTC

Down-regulated or lower (250):
TCF4, RP11-452D2.1, AC110926.4, ZNF793, ZNF70P1, ZNF154, CTAGE8, PLA2G7, IQCN, ANKRD20A5P, PABIR3, OCM2, PTPRQ, CC2D2B, ABCB5, SLC6A11, LRRC36, RP11-184J23.2, GOLGA8CP, SLC18A1, HSFY2, CT476828.21, UGT3A1, LRP2, DPPA4,
TPTE2P2, BCL2L14, RP11-241F15.3, POU5F1B, RP11-432M8.5, AC114755.7, PGBD5, PGAP4, FP325317.1, NOS2P3, SLC29A4, NDUFB4P7, PPP1R26P5, CSAG3, RSU1P2, FAM110D, RPL23AP24, KRT34, RPL3L, FSTL5, ITGA8, MS4A6A, FKBP4P2, RP11-259G18.2, SPATA31D3,
FAR2P3, CCR4, CXCR5, AC004158.1, FCGR2B, FKBP4P7, MASP1, RP11-1137G4.5, SLC8A1, GEMIN2P1, GOLGA8F, CTC-512J14.5, GPR65, KCTD16, RUNX1T1, REDIC1, ABCC13, TUBBP5, MGAT2P1, CDH23, CT47A11, DUX4L9, MINAR2, PRUNE2, BMS1P17,
ACKR2, CCNYL2, CICP19, ELMO1, AC026150.6, SYT14, MBD3L5, KCNH5, CLDN10, RPL10P1, BEST3, CECR2, USP17L11, FN3K, RP11-812E19.10, GYG2P1, RP11-400G3.5, FLT1, AC073333.1, RNASE10, RP11-578F21.6, GDA, MYO3A, AC092933.4, SCUBE1,
AQP7P2, DNAH12, GOLGA8R, SV2C, NDUFC2-KCTD14, TRIM53BP, PRAMEF36P, TLL1, GCNT3, OR7E157P, CFAP61, NCAM1, SERPINA11, DCN, FAM90A23, TNPO1P2, CHRFAM7A, TSHZ2, C6, CACNA1D, SPP2, ZC2HC1B, ZNF385C, ZIK1P1, OR2A20P,
AC108925.1, SLC26A8, SFT2D3, CDH6, RP11-216L13.17, ROBO2, CDC42P2, HTRA4, PPP6R2P1, CD3G, LA16C-60G3.7, MALRD1, ZNF705CP, AMY1C, HSFX2, KCNA2, RIPPLY3, SGSM1, CADPS, KB-67B5.12, TBC1D3K, RAB3B, IQCF3, PLEKHG7, KALRN,
SLC16A2, TNR, CCL5, UNC5C, LDLRAD4, TNNT2, NR5A2, MS4A7, NF1P1, C21orf140, RGPD3, TRAF3IP3, PCDH11X, SGCD, WSCD2, MUC5B, DYNAP, HMCN2, FKBP4P8, GNAL, TAF1L, MPZL2, ASXL3, KRT6C, NDST4,
AL137860.1, NEO1, AL023875.1, OR4A14P, COL14A1, RP11-169L17.3, SLC15A1, WDR64, KIT, FUT9, MDH1B, MTND1P14, DOK5, AC016772.4, KIAA1210, ANO5, ABCA6, FOXD4L6, SSX6P, LOC102724560, VCX, MST1L, CACNA1C, SPATA31D5P, ALDH1A1,
RGPD2, GYPE, FEM1AP4, TMEM232, PPP1R26P3, CLSTN2, PKHD1L1, RP11-475C16.1, ERICH3, STON2, OR2T7, UBTFL2, MLIP, OR4F4, CDC20B, DNM1P51, SCN11A, EEF1A1P42, CTD-3006G17.2, REXO1L6P, KATNAL2, SLC1A2, DCANP1, RASL10B, CRIPTO,
PGR, SLC2A5, MOBP, L3MBTL4, SHANK1, TPRG1, DNAH8, ABCA8, FAR2P4, TBC1D3P2, CH17-262O2.1, CLDN22, PPIL6, SLC28A2, RP11-1360M22.2, UQCRHP1, PKHD1, ELMOD1, WDR93, CTC-459F4.7, CFHR3, CT476828.5, GRID2, MEFV, BAGE2
